CPC014 MCF7 24H-BRD-A59145032-10.0
Homo sapiens, Enrichr library LINCS L1000 Chem Pert

Set type: genes differentially expressed after treatment with a drug or compound
Resource: https://clue.io/

Up-regulated or higher (76):
BNC2, ALDOB, KAZN, ABCA1, CREM, PPP2R5D, CRYZ, ADH5, ADGRE5, BIRC3, ALPG, CNOT6, ADRA1A, RBMS1, PKLR, PMP22, EDEM3, ARHGAP25, RAD50, DDX17, HNRNPH2, PROS1, POU5F1P4, COBL, VPS26C,
EHD3, ANKRD12, NOX4, PCK2, CCL18, MISP, CLCN7, MAU2, LOXL1, APPBP2, IDUA, ESR1, EAF2, FAM234B, IL16, CFAP68, NRXN2, ATP6V0E1, COPZ1, NOX5, EPS8, CYTH2, RNF34, MIS18A, CD81,
BAZ2A, ZNF821, TAF1A, PNLIPRP2, NR2F6, CALU, CCR9, BTD, LIMK2, TANC2, ADA, CLN3, GLI2, AASS, GNAI2, AK2, CCL17, INVS, NPBWR2, CAPN10, HS2ST1, CLN5, EP300, PTK2B, AKR1C2,
RARB

Down-regulated or lower (41):
ACTB ACTR5 ATF7IP ATRX BABAM2 CCL13 CDC16 CDC6 CEP135 CES3 DMAC2 DOCK6 DUSP3 EIF2B4 FN1 GABRR2 GNG11 GNPAT GPLD1 HYOU1 IGLV2-23 IPO13 KEAP1 LZTS1 MLLT11
MOG MYL9 NET1 NFKBIE NPR2 P2RY13 PPIB PPIC PTBP2 PTPRK RAB27A STAT5B TFDP1 TIMM17B WASF3 ZNF468
